Organism: Homo sapiens
Source: Enrichr library LINCS L1000 Chem Pert Consensus Sigs
Set type: genes differentially expressed after treatment with a drug or compound
Resource: https://maayanlab.cloud/sigcom-lincs/#/Download

Up-regulated or higher (246):
MRPL18, MRPL33, LONP2, CGA, IGFBP5, SOCS2, LAMP5, RNASE3, SSBP2, SDF2L1, TCF21, MT2A, EHD1, MEIS1, MEX3D, SOCS1, NAV3, SFRP1, TNNT1, AOX1, MAGEA6, SMC1A, PEA15, SOX11, ILK,
HAL, RBP1, PAK1, RFTN1, TGFBR2, CTNNBL1, PPL, TNC, GPX3, PPIF, IL6, IL1B, PHLDA2, FRY, CD36, TNFRSF12A, MT1X, ATP2A2, RTN2, REG1A, ADAM19, PSMD6, GATM, STK10, PRKX,
HOOK2, PTGER3, IPO13, CDC45, MEIS2, G0S2, KLF4, TENT5A, TNNT3, ZFPM2, TKTL1, NOTCH1, CADM1, AP1S1, MFGE8, GANAB, USP13, ARHGAP29, CRYAB, EPPK1, SNCA, DNAJA3, TSC22D2, RAC2, QPRT,
LPL, S100A4, NREP, HSPB3, MAPKAPK3, MT1G, MN1, PBX1, FBP2, DHCR7, FLT3, MT1F, MTCL2, TMEM158, LIF, PPP1R1A, LPXN, MICAL2, DUSP5, IMP3, SLC43A3, RPS5, ZNF91, CST6, SERPINE1,
DEFA5, DHRS2, DCT, HMGCS1, RNF128, ANXA6, U2AF1, CFB, ADH1B, FST, ARMCX1, PDGFC, PRG2, PLN, L1CAM, BST2, ISG15, CAPG, TYRP1, PIK3C2B, PHACTR1, PDZK1IP1, PURA, IL24, ARMCX2,
IDH2, CDKN1A, SRC, NADK, DES, RAB5IF, TNNI1, PAX6, MAGEA3, ATP2B4, SMYD3, RPS27L, ADCY9, RNF146, NEUROD1, BAG2, CASQ1, S100A8, MPO, CXCL3, NDUFB1, PPP1R3C, SDC4, PDZRN3, NPRL2,
GSTM3, HNRNPAB, FLNA, SERPINA3, EEF1A2, GPR87, ACTA1, APOC3, MT1H, TNIK, BAX, CORO1C, CALML3, RNF34, PHLDA1, SPTSSA, SERPINE2, STC1, YAP1, SLC37A1, CTSG, CD180, ABLIM3, PLIN2, POPDC3,
HSPB7, SFTPC, PCNA, RASGRP2, ANKRD27, MT1E, CITED2, PIH1D1, SLC6A14, GABRE, LRIF1, PLK2, CLIC3, GATA6, RAD23B, NCAM1, KLHL41, RRS1, THBD, SMTN, MYBPC2, CXCL2, RPS6KA5, SLC24A3, CALB1,
FLRT3, CLU, RAD51C, STK26, PTGS2, MT1HL1, ENO3, GPC1, REG3A, KRT19, SETD5, EXOSC4, LDB3, CKM, DVL1, OBSL1, CLNS1A, GALNT3, NARS2, STAR, ARTN, NFKBIB, SST, LAGE3, BMP4,
SERPINB8, P2RY2, MAMLD1, LRP8, CCL20, TPD52L1, RPS26, IGFBP2, IGFBP3, C7, HSPA14, DFFB, SCAND1, WNT5A, IFITM3, GNAS, SERPINB2, CA3, SGCG, TNFRSF11B, ABCA12

Down-regulated or lower (249):
A2M, ABCC3, ABCC4, ABHD2, ABL1, ACP6, ADGRG2, ALDH1A1, ALDH2, ALDH5A1, ANOS1, AQP3, ARG2, ASNS, ATF3, ATMIN, ATP6V0E2, BAALC, BAD, BHLHE41, BNIP3L, BSDC1, BTBD3, C1QA, C1QB,
C1RL, C5AR1, CASP10, CCL4, CCL5, CCN2, CD14, CD52, CD69, CD8A, CD9, CEACAM7, CFDP1, CHI3L1, CIAO3, CKAP4, CLDND1, CLEC7A, CMC2, CPM, CSGALNACT1, CSRP2, CTSK, CTSS, CYTIP,
CYTL1, DAPK1, DAZAP2, DDX3Y, DHRS3, DLD, DMXL1, DSC3, EFNB2, EIF1AY, ELF3, ELOVL5, ENPP4, EPHB4, EVI2A, FA2H, FABP7, FAM13A, FAM169A, FAM171A1, FAR2, FBXO2, FCGBP, FCGRT, FGFR1,
FRMD4B, FYB1, FZD6, GABARAPL1, GABRP, GCLC, GDE1, GIMAP4, GIMAP6, GLG1, GNE, GNLY, GNPTAB, GOLGB1, GOLM1, GOLT1B, GPSM2, GSAP, GZMA, GZMK, HACD2, HBP1, HLA-DMB, HLA-DPA1, HLA-DPB1,
HLA-DQA1, HLA-DRA, HLA-DRB1, HOXB7, ID3, IFNGR1, IFRD1, IFRD2, IFT57, IFT74, INTS13, IQGAP2, IRS2, ITGAM, ITGBL1, ITM2C, JMJD1C, KDM3A, KDM5D, KLRK1, KRAS, KRT14, KRT18, LAMA3, LAMP3,
LBH, LGALS8, LITAF, LPAR1, LPAR6, LPIN2, LXN, LYPLA1, LYZ, LZTFL1, MAFF, MAOA, MARCKSL1, MCM9, MDK, MMUT, MPPED2, NDFIP1, NDUFA9, NFATC3, NIP7, NR3C2, NR4A1, NTRK2, OAT,
PCSK1N, PCSK5, PDE4B, PDE4D, PDGFRA, PDZD8, PELI1, PFKFB3, PGAM1, PIP, PLA2G2A, PLBD1, PLCE1, PLEKHA5, PLLP, PLPP3, PNMA2, POSTN, POU4F1, PPFIBP2, PPM1A, PPP2R5E, PPP4R1, PRAF2, PRDX4,
PRF1, PROM1, PSIP1, PTPRE, PTPRN2, PUF60, R3HDM4, RAB28, RAPGEF2, RBM3, RCBTB1, RCN2, REXO2, RGCC, RGS1, RGS4, RIOK3, RPS4Y1, RTN1, S100P, SAT1, SCGB1A1, SCRG1, SELENBP1, SELENOP,
SERINC5, SERPINB6, SFRP4, SIRT3, SLC1A1, SLC25A6, SLC2A3, SLC48A1, SLC4A4, SLC7A11, SLK, SMCHD1, SNAP23, SNX10, SP2, SPA17, SPAG6, SPARCL1, SPP1, SPRY1, SRGN, STK39, TACC1, TARBP1, TBC1D31,
TCN1, TFF1, TGIF1, TKT, TM9SF3, TNFAIP6, TNFAIP8, TNFRSF21, TOX, TPPP3, TUBB2A, TUBB2B, TWF1, TXN, TYROBP, UAP1, UBB, USP9Y, VWF, WASHC4, WDR45, WWP2, YBX3, YES1

Set: WP-1130
